Organism: Homo sapiens
Source: Enrichr library LINCS L1000 Chem Pert
Set type: genes differentially expressed after treatment with a drug or compound
Resource: https://clue.io/

Up-regulated or higher (65):
- ADRA1A (adrenoceptor alpha 1A)
- AK2 (adenylate kinase 2)
- ALG12 (ALG12 alpha-1,6-mannosyltransferase)
- ALPG (alkaline phosphatase, germ cell)
- APEH (acylaminoacyl-peptide hydrolase)
- ARHGEF10 (Rho guanine nucleotide exchange factor 10)
- ARID4B (AT-rich interaction domain 4B)
- ATP2A3 (ATPase sarcoplasmic/endoplasmic reticulum Ca2+ transporting 3)
- ATP2B1 (ATPase plasma membrane Ca2+ transporting 1)
- ATXN2L (ataxin 2 like)
- CACNA1D (calcium voltage-gated channel subunit alpha1 D)
- CACNB2 (calcium voltage-gated channel auxiliary subunit beta 2)
- CDC16 (cell division cycle 16)
- CLN5 (CLN5 lysosomal BMP synthase)
- CLN8 (CLN8 transmembrane ER and ERGIC protein)
- CPD (carboxypeptidase D)
- CRTAP (cartilage associated protein)
- CTNNAL1 (catenin alpha like 1)
- CXCR4 (C-X-C motif chemokine receptor 4)
- DLGAP2 (DLG associated protein 2)
- DOCK6 (dedicator of cytokinesis 6)
- DTNA (dystrobrevin alpha)
- EIF4E (eukaryotic translation initiation factor 4E)
- ERC2-IT1 (ERC2 intronic transcript 1)
- EXT1 (exostosin glycosyltransferase 1)
- FOXC2 (forkhead box C2)
- HAVCR1 (hepatitis A virus cellular receptor 1)
- HTR5A (5-hydroxytryptamine receptor 5A)
- IGHM (immunoglobulin heavy constant mu)
- IL16 (interleukin 16)
- ISYNA1 (inositol-3-phosphate synthase 1)
- ITIH3 (inter-alpha-trypsin inhibitor heavy chain 3)
- JPT2 (Jupiter microtubule associated homolog 2)
- KCNS3 (potassium voltage-gated channel modifier subfamily S member 3)
- L1CAM (L1 cell adhesion molecule)
- LMX1B (LIM homeobox transcription factor 1 beta)
- LOX (lysyl oxidase)
- MLEC (malectin)
- MLNR (motilin receptor)
- NR3C1 (nuclear receptor subfamily 3 group C member 1)
- PARM1 (prostate androgen-regulated mucin-like protein 1)
- PLCE1 (phospholipase C epsilon 1)
- PLEKHH3 (pleckstrin homology, MyTH4 and FERM domain containing H3)
- PPP2R5B (protein phosphatase 2 regulatory subunit B'beta)
- PRPF4 (pre-mRNA splicing tri-snRNP complex factor PRPF4)
- RFX1 (regulatory factor X1)
- RGS10 (regulator of G protein signaling 10)
- SERPINA6 (serpin family A member 6)
- SFI1 (SFI1 centrin binding protein)
- SIGLEC8 (sialic acid binding Ig like lectin 8)
- SLC29A1 (solute carrier family 29 member 1 (Augustine blood group))
- SLC30A3 (solute carrier family 30 member 3)
- SOX11 (SRY-box transcription factor 11)
- SPICE1 (spindle and centriole associated protein 1)
- TANC2 (tetratricopeptide repeat, ankyrin repeat and coiled-coil containing 2)
- TCEAL4 (transcription elongation factor A like 4)
- UBR7 (ubiquitin protein ligase E3 component n-recognin 7)
- ZNF148 (zinc finger protein 148)
- ZNF93 (zinc finger protein 93)
- ZNHIT1 (zinc finger HIT-type containing 1)
- ZNRF4 (zinc and ring finger 4)
- ZP2 (zona pellucida glycoprotein 2)
- ZRSR2 (zinc finger CCCH-type, RNA binding motif and serine/arginine rich 2)
- ZZEF1 (zinc finger ZZ-type and EF-hand domain containing 1)
- ZZZ3 (zinc finger ZZ-type containing 3)

Down-regulated or lower (43):
- ADCY2 (adenylate cyclase 2)
- ADGRE5 (adhesion G protein-coupled receptor E5)
- APOC4 (apolipoprotein C4)
- ASGR2 (asialoglycoprotein receptor 2)
- ASPH (aspartate beta-hydroxylase)
- AUP1 (AUP1 lipid droplet regulating VLDL assembly factor)
- AVEN (apoptosis and caspase activation inhibitor)
- B4GALT7 (beta-1,4-galactosyltransferase 7)
- BABAM2 (BRISC and BRCA1 A complex member 2)
- BRCA2 (BRCA2 DNA repair associated)
- BTC (betacellulin)
- CCL5 (C-C motif chemokine ligand 5)
- CD33 (CD33 molecule)
- CD7 (CD7 molecule)
- CDC14B (cell division cycle 14B)
- CENPM (centromere protein M)
- CEP83 (centrosomal protein 83)
- CNOT6 (CCR4-NOT transcription complex subunit 6)
- COPS8 (COP9 signalosome subunit 8)
- CPNE6 (copine 6)
- CREB1 (cAMP responsive element binding protein 1)
- CRIPT (CXXC repeat containing interactor of PDZ3 domain)
- DLK2 (delta like non-canonical Notch ligand 2)
- EAF2 (ELL associated factor 2)
- EHMT1 (euchromatic histone lysine methyltransferase 1)
- EIF4EBP1 (eukaryotic translation initiation factor 4E binding protein 1)
- ELK1 (ETS transcription factor ELK1)
- ENPP1 (ectonucleotide pyrophosphatase/phosphodiesterase 1)
- ERLIN1 (ER lipid raft associated 1)
- ESS2 (ess-2 spliceosome associated protein)
- FAM163A (family with sequence similarity 163 member A)
- GFAP (glial fibrillary acidic protein)
- HCG4 (HLA complex group 4)
- HOOK1 (hook microtubule tethering protein 1)
- IGFBP1 (insulin like growth factor binding protein 1)
- MPC2 (mitochondrial pyruvate carrier 2)
- NFE2L2 (NFE2 like bZIP transcription factor 2)
- PDE4DIP (phosphodiesterase 4D interacting protein)
- PPIG (peptidylprolyl isomerase G)
- RACK1 (receptor for activated C kinase 1)
- SPX (spexin hormone)
- ZNF443 (zinc finger protein 443)
- ZWILCH (zwilch kinetochore protein)

Set: CPC017 ASC 24H-cyclopamine-10.0
